# quercetin DB04216 mouse GSE4262 sample 3428

Organism: Mus musculus
Source: Enrichr library Drug Perturbations from GEO
Set type: genes differentially expressed after treatment with a drug or compound
Resource: http://www.ncbi.nlm.nih.gov/geo/

Up-regulated or higher (360):
1200015M12Rik 1810065E05Rik 2610005L07Rik Abhd1 Acaa1b Acaa2 Acta1 Adamdec1 Add3 Adh5 Agpat3 Ahcy Akr1b1 Alyref2 Anapc4 Ankrd44 Anxa13 Ap1g2 Apoe Aqp1 Aqp8 Arf5 Arfgap1 Arhgef1 Atad3a
Atf1 Atf6 B230354K17Rik Bacc1 Bccip Bcl11b Bcl7b Bmal1 Bmp2 C3 Ca1 Cat Ccdc107 Ccdc198 Ccs Cd302 Cd3g Cd48 Cd52 Cd53 Cd79a Cd79b Cd83 Cd9 Cdc26
Cdk4 Cdkn2b Cdo1 Ceacam10 Ces2a Ces2g Cfap20 Cfap36 Chchd1 Chgb Cirbp Clk1 Clu Cluh Col6a1 Commd2 Coro1a Coxfa4 Csrp2 Gip Cxcl13 Cxcr5 Cyba Cyp2c55 Cyp2c68
Cyp3a25 Ddhd2 Ddx1 Defa-rs2 Defa31 Defa4 Defa5 Depdc7 Dhrs3 Dhx16 Dtnbp1 E2f5 Edn2 Eef1a2 Eef1b2 Eif1b Emsy Enoph1 Ephx1 Ereg Erh Exosc9 Faah Fabp5 Fads2
Fam13b Fbl Fbp1 Fbxl14 Fermt3 Fgf15 Fgfbp1 Frg1 G6pc1 Gadd45g Galnt11 Gas5 Gask1b Gata5 Gatb Gcg Gimap1 Gimap3 Gimap4 Gimap6 Gm10269 Gm10335 Gm11847 Gm14326 Gm19579
GM3601 Gm5643 Gm7536 Gm9222 Gp2 Gpr15lg Gpr65 Gramd1a Gt(ROSA)26Sor Gtpbp3 Gucy2c Gzma Hadha Hba-a2 Hells Hexd Hmgb2 Hmgb3 Hmgcs2 Hmgn2-ps1 Hmgn5 Hnrnpa1 Hnrnpd Hnrnpm Hnrnpr
Hoxb6 Hsd11b2 Hsd3b6 Htatip2 Iah1 Id2 Ifi209 Ifitm2 Ifitm3 Igh-VJ558 Ighg Ighg2b Igkc Igkv15-103 Igkv6-23 Igkv6-25 Igkv8-30 Igkv9-120 Ildr1 Itgae Jchain Kansl2 Kcne3 Kpna2 Lbr
Leng1 Leprot LOC433053 Lrpprc Lsm1 Lsm8 Ltb Lyz1 Lyz2 Magoh Magohb Matr3 Mcm5 Mcm6 Med12 Meltf Mettl23 Mettl5 Mfge8 Mical1 Mix23 Mki67 Mrpl52 Mrps17 Mrps26
Ms4a1 Msh6 Msn Mta1 Mtfmt Myb Myl9 Nae1 Naip6 Nap1l1 Napsa Nbeal2 Nelfcd Nhp2 Npm1 Nr1h4 Nrbf2 Nsun2 Nubp2 Nucleolin Nudt21 Nup153 Nup210 Nutf2 Ocel1
Id3 Osgep Ostf1 Paics Pcmt1 Pdcd2 Pdcd4 Pdcd7 Pdk4 Pfdn6 Pik3c3 Pik3r4 Pitx2 Pkdcc Pla2g7 Plpbp Polr1c Polr2b Pou2af1 Ppcs Ppp1cc Ppp1r8 Prkdc Prmt1 Ptcd3
Ptprc Rabggtb Rad1 Rad23b Rangrf Rbmxl1 Rdh7 Reg3a Rin2 Rpl11 Rpl12 Rpl14 Rpl14-ps1 Rpl17-ps10 Rpl22l1 Rpl23a Rpl27 Rpl3 Rpl34 Rpl36 Rpl36al Rpl37rt Rps15 Rps15a Rps16-ps2
Rps25 Rps4l Rps7 Rsl24d1 Rtraf S100g Sap30 Sarnp Sdc4 Sec22a Serpina1a Sesn1 Sgf29 Slc12a6 Slc15a4 Slc25a36 Slc25a4 Slc25a48 Slc26a3 Slc27a2 Slc2a2 Slc37a4 Slc5a11 Slc6a4 Slc7a8
Slf2 Smim10l1 Smpdl3a Snhg8 Snord47 Snrpd1 Snrpe Snrpg Snx2 Srgn Srrm2 Sst St3gal4 Stk25 Sult1d1 Swap70 Tada1 Taf9-ps Tbl3 Tcea3 Tfcp2l1 Tgfb1 Thumpd1 Timcc Timm50
Tipin Tkfc Tmed4 Tmem184c Tmem242 Tnfaip8 Tomm20 Tor1aip1 Lcp1 Traf1 Trgv3 Trmt10b Tstd2 Ttc36 Txnip Tysnd1 Uap1 Ube2d1 Uchl1 Uchl3 Ugt2b5 Usp12 Uxt Vim Vps26c
Xlr4c Xylb Ywhaz Zbtb18 Zcchc8 Zfp386 Zfp598 Zfp740 Zfp764 Zfp871

Down-regulated or lower (240):
2010003K11Rik Abhd2 Abhd3 Ace Acsf2 Ada Adipor2 Adm Aldh4a1 Alox5ap Ampd3 Apoa4 Apob Apobec1 Apoc2 Apoc3 Apol9b Aqp7 Areg Asprv1 Atf3 Atosb Atp2a3 Avil Azin1
B3gnt3 Bag3 Bak1 BC003883 Bhlhe40 C1galt1 Ca4 Calml4 Camp Casp14 Casp3 Casp6 Ccdc120 Ccdc127 Cd24a Cd38 Cd55 Cda Ceacam1 Chac1 Chchd3 Chordc1 Ckb Clca1 Cldn4
Clic4 Comp Cox6b2 Creld2 Ctse Cpn1 Cyp2b10 Cyp2c29 Cyp3a11 Ddit4 Decr2 Defa15 Deptor Dio1 Dipk2a Dnaja1 Duoxa2 Dusp6 Eeig1 Efhd2 Egr1 Ehd4 Enpp3 Errfi1 Fabp1
Fam3b Fbln5 Fhdc1 Fhl1 Fhl2 Fmo1 Fos Fryl Gadd45a Gclm Gkn2 Gm13999 Gm15270 Gm4354 Got1 Gpd2 Gpx2 Gpx3 Grk5 Gsdmc Gsta1 H2ac23 Hbegf Hck Hs3st1
Hsp90aa1 Hspa1a Hspa1b Hsph1 Ido1 Ifi202b Ifrd1 Igtp Il18 Il20 Inha Iqgap2 Jkampl Jun Kctd12 Klf3 Klf6 Krtap4-16 Lama3 Lgals6 Ly6d Ly6m Lypd8l Fez1 Maf
Maff Magt1 Mal2 Marcksl1 Marveld3 Matk Max Mbl2 Mc2r Mcfd2 Met Metrnl Mia2 Msmo1 Muc13 Mxd1 Myot Ncor1 Neat1 Noct Npas2 Npc1 Nr1d2 Nrgn Nrip1
Nt5e Oas3 Oasl1 Oasl2 Olfml2b Or52a5 Or52b1 Or6e1 Orm3 Oxct1 P2rx4 Paqr4 Pax8 Pccb Pck1 Pgm1 Phlda1 Plce1 Plekhb2 Plk3 Plpp3 Pm20d1 Pnliprp2 Rbp7 Ppp1r15a
Prkca Cap1 Ptgr3 Ptprr Ptrh1 Rab27b Rab5c Rdh5 Reg3d Rfk Rhob Rhod Rnasel Rnf6 S100a14 Sco2 Sema7a Sfn SIGLEC5 Slc10a2 Slc13a1 Slc16a3 Gda Slc25a22 Slc27a1
Slc28a2 Slc40a1 Slc46a1 Slc7a12 Smg8 Smpx Snrnp25 Socs3 Spats2l Spink4 Spns2 Sprr1a Srrm3 St14 Strn Sucnr1 Susd2 Me1 Tcim Tgfb3 Tifa Tinagl1 Tm7sf2 Tmc4 Tmcc3
Tmem243 Tmem37 Tmem59 Tnfrsf21 Treh Trim15 Trp53inp2 Tspan6 Tusc2 U90926 Ubc Uox Usp18 Zbp1 Zfp652

Study: GSE4262
